Organism: Homo sapiens
Source: Enrichr library L1000 Kinase and GPCR Perturbations
Set type: genes differentially expressed after knockdown, knockout, mutation or overexpression of the named gene
Resource: https://clue.io/

Up-regulated or higher (300):
HPSE PSMC5 MAP4K1 ATP5F1A QSER1 C1QTNF1 CYP4A22 OCLM RNF40 HFE HCRTR1 ZNF440 GORASP2 MRTFA NEIL1 DGKA SCN10A TNFRSF4 ST6GALNAC5 GOLGA6A BRD7 ERN1 RUNDC3A MRPL35 LOC100506571
TAP2 RRS1 S100G VPS41 CABP5 ACKR5 ONECUT1 NHERF4 PITX2 HOXA3 PCID2 PSME3IP1 OR1G1 BTN2A1 DEF6 SLC6A5 FRS3 CTRL EXOC3 NEUROD1 THAP11 PBOV1 SPN MCHR1 TBX10
NCK1 IL16 CDK11A PSMB7 RECQL5 RAB3GAP2 CTLA4 CDH6 LOC100507424 CRYBA1 KNOP1 FHL3 ZNF324B DHDDS CNTLN ELAC1 THAP7 POF1B FSHR TCF7 KRTAP5-9 GOLGA1 SRY PCDHGB6 SMAD5-AS1
RAB40C ZNF263 FOXB1 FSTL4 ABO DGCR11 SLC35H1 FBXO42 PROZ LCK FBXO21 BBOX1 SLC29A2 GTPBP1 TMEM177 AGPAT3 MDH1 LCE2B LRRC61 PCIF1 PAK3 PPFIA2 ZNF814 POLH MAP1A
KCNB2 CXCR5 DNASE1 PEX5 LIPE SLC9A3 CFLAR KCNIP2 HOXD3 ILRUN ALOX12 UQCRFS1 ILKAP NDUFAB1 CHAT PRSS53 STRN THRB PPP2R2B PTCH2 ATG5 SMG7-AS1 RXRB PANK4 HEMK2
ARHGEF1 AMBN PRKN TRMU LINC01558 SPACA1 GREB1L RASGRF1 GSTM4 TRPM3 FAM153A HOXB5 SDHD SPATA6L SMPD3 STOML1 PRMT2IP TNFSF10 CPVL E2F2 CTAGE11P UNC93A HTR3B TNPO3 KRT1
KERA RHO PIK3CG OGFOD2 NRL NDOR1 GLI2 SEMA7A PDC TEF RFPL3 ERAP1 VPS4B ABHD6 APOH CENPT MT1G ENTPD5 KIR2DL2 ITGAX ADGRL1 SCN3A TMPRSS15 CC2D1A FMR1
SERPINA3 HTR1A CYP2C8 SSX7 SH3BGR GRM1 SQOR TNFRSF9 RABGGTB TRIM68 LTA TRAPPC6A AGRP HOXB9 VSIG4 PCDH17 SEPTIN4 PCDHB12 RASGRP2 GPR173 G6PC1 EIPR1 CENPM POLE3 ETV3
ETS1 SCN11A SCUBE3 CD300A IL37 OMG CCR4 SNRNP70 MYO10 FCMR GRIA4 TMPRSS2 ACSM5 HUWE1 CDC40 SARDH H2AC16 SH3GL3 MSH2 BIN3-IT1 QRSL1 SUMO1 BAK1 SASH3 HLA-DRB6
AANAT TOP3B TRD LMF2 PDE2A SLCO1B1 MEP1B PKLR PASK GFER C11orf16 IL4R LZTS3 GSTA3 LOC339290 TACR1 VPS45 MTFR1 HNF1B WDR59 SSRP1 MOK AVPR1A S1PR1 BTRC
CDH3 FLJ21369 IST1 EMP1 B3GALT5 OR5I1 PCDHB17P SIGLEC8 PNLIP N4BP3 ZSCAN5A CAPN5 CACNA1E CDKL5 RIT2 SMO CEACAM4 MINK1 GGTLC2 HOXA7 CHPF NIPAL2 MATN1 H1-5 CBLN1
FZD8 CD27 CGRRF1 APOL2 HDAC4 OR7A10 HNF1A SEC63 CD2 APOB MBD2 CADPS COLEC12 MRPS10 HRG PRKD1 H4C2 PDE1B L2HGDH KCNK5 PAX3 UBFD1 DCAF8 PCBD1 FARS2

Down-regulated or lower (300):
SERTAD2, KBTBD4, PNP, TDRD7, DCP1A, SMG1, ATG9A, TSC22D4, PPRC1, KCNA4, MARCHF7, NR2F6, SP2, ZFY, IGFALS, TRPV5, RAB15, DTL, RBBP5, ZNF613, SETD2, STEEP1, HRAS, C1GALT1C1, PPP1R12A,
CTSL, NCKAP1, PCBP4, DNAI4, EIF3F, TNKS, RPF1, GNPDA1, RPS13, CLEC1B, S100A10, LEP, PBRM1, NT5C, UBA52, CCDC86, RIMS1, SNU13, RNLS, QTRT2, ZBTB33, ZFR2, STUB1, PSMA4, RELB,
RTF1, HABP4, MBOAT7, ZBTB43, CPLX2, TBCB, GP5, NIP7, IVNS1ABP, N4BP1, RIF1, ARID4A, RARB, SFMBT1, NCSTN, PIAS3, UTP14A, MED21, INTS11, GAPDH, TXLNA, SPANXC, RPL13P5, DSCC1, DNM2,
TP53AIP1, RPL37, CBL, ANKMY2, MFAP3L, ZFPL1, IER3, RPS6KA4, PLP2, RPS10, ERBB2, DSN1, TOGARAM1, TBX4, STX3, GMCL1, UBE2A, DDX49, SIAH1, LINC00328, SLC1A4, DTNB, CT62, ASAP1-IT1, TSPYL5,
UTP25, DLX2, FBLN5, DDX47, TSC22D3, GABRG3, RHOBTB2, CT55, KDM5A, DVL3, DHX15, TPPP, USP27X, DDB1, WASHC4, SLC35B1, INTS13, MTF1, RPL9, PEAK1, KHDRBS1, GTF2H1, PRKACG, PHGDH, DPY19L2P2,
SPTBN5, PTCD3, USP11, POLR2J, MAP2K4, RNF41, BMAL2, TLE1, FBLN2, LGALS8, VPS26C, PRRG2, DNM1, SNHG20, GPR37, ERI2, DPH2, DOCK5, SLC25A14, TFPT, ELK4, MYF5, ERGIC3, GPR75, SOHLH2,
ADGRF1, ABCF3, IPO5, SSR2, LOC100499177, GSK3A, PAPSS1, RAMP3, PNMA2, PRPF8, RPS23, SHC3, RAB4B, CRYBA2, CR1, BACE2, RASA3, ZNF35, SPIDR, WAC, RPLP2, TMEM160, ATP6AP1, RPL27, DDX19A,
KRT75, POFUT1, MLPH, NOL10, DYNC1LI1, MEGF8, HGC6.3, SLC25A10, RP2, CEP97, PTPN12, LOC100127972, ZNF257, PDS5B, ATF4, SAE1, ELF1, FAM76A, GPR50, SAXO6, RPIA, EIF4G2, SPRING1, UBXN7, POMZP3,
TPRKB, CHERP, TMEM50A, AMN, EXPH5, INPP1, POLR2B, TCL6, ZNF248, ACOT7, NEMF, AMOT, TINF2, SDHB, FAM120C, MNAT1, EXOG, DIRAS2, RNF4, PEF1, ZNF428, RITA1, CD5, KLHDC4, TEX261,
TMF1, VPS11, PDE6G, PDYN, SLC9A6, KIF2A, GPR85, OAZ2, RBM17, GPR45, CLSTN1, NF2, GP1BB, LIMK2, PKM, DNM1L, CLBA1, SLC25A28, ZNF14, CLCN1, MCC, ZFP64, NOP14-AS1, DPY19L1P1, PRR7,
BLZF1, SAA3P, GNGT1, NDC1, NSUN6, MCPH1, CYP2R1, PCDHGC3, LOC400084, RPLP1, ISCU, ABCD4, NPAT, RPL19, SLC35F6, RINT1, TRAV8-3, RPS6KA1, TIMM17A, GMEB2, IFNGR1, EIF4G3, TPT1, RORB, AARSD1,
TECR, EFCC1, MEPE, EMSY, RAB11FIP5, PTBP1, CRYGC, SRPRA, ZNF205-AS1, KDM3A, PPP3R1, PIK3R3, REEP5, RNH1, ROR1, CEP135, FXYD5, NET1, FER1L4, MAP4, YARS2, CEP76, CDC25B, PAQR4, GOLT1B

Set: NR4A2 knockdown 96h HT29
